Class Gata3 Reprograms Gain GSE99479 7
Homo sapiens, Enrichr library RNAseq Automatic GEO Signatures Human

Study: GSE99479
Set type: genes differentially expressed between conditions of a GEO RNA-seq study

Up-regulated or higher (250):
KRT80, SACK1F, DLG5, EPHX1, CNTNAP1, PXDN, MAN2A1, ZNF488, AOC1, ROBO1, BCL6, PLXNA1, TMEM63C, SH3PXD2B, TRIM29, BARX2, PNPLA3, CGNL1, ROBO2, SUSD5, ATP6V1C2, TIMP2, HSPB8, GALNT6, STS,
STC1, CSF1, ECE1, ARHGEF37, RAB7B, MATN2, GRIK3, SERPINA3, ABCC3, PCSK6, PPP1R3C, COL12A1, SERPINH1, GFOD1, SULF2, PDZK1, TNC, SORBS1, PTGES, SCUBE2, ZBTB7C, SRGAP2, TMEM164, GALNT5, CACNA2D1,
TMOD2, CSRP1, SYTL2, LRRN1, AHNAK2, GNAI1, BCL2, SLC38A1, ASS1, CHST15, IGF2BP2, GJA1, SDC3, ANXA1, ERVMER34-1, CAMK2B, IL6R, MAPT, CLEC3A, SUSD2, KLRG2, GLB1, KLK10, TUBA4A, SCARB1,
HLA-B, KIRREL1, CTSB, IGFBP2, NEDD4L, SFXN3, ITGB8, TRIM17, CHD5, MCAM, MAP1A, PRNP, CCN1, EFEMP1, MYH14, CMTM7, LCMT1, KRT18, ALDH3B2, ENC1, TMEM43, BCAN, LIFR, ITGA3, PFN2,
TIMP1, CEMIP2, ADCY2, PMEPA1, NUAK1, TPM1, FLNA, SCCPDH, MYL9, PHLDB2, PIP, BAG3, PCDH7, APP, PGLYRP2, EFNB2, PLLP, ACTA2, PCNX1, EGR3, ITGB5, CD59, PLPP4, QSOX1, ALCAM,
TINCR, HTR1D, SLC25A18, GAGE1, SLC7A2, NXN, FGFR1, SPINK5, MAOB, DPYSL2, HLA-A, BOC, HSD11B2, P4HA2, COL5A1, STK10, PLK2, LMX1B, ERRFI1, C1orf226, ADAMTS15, LYPD6B, SDC2, ELOVL5, KIAA1217,
PDLIM1, FGD5, ACSL1, LGI1, CDKN1A, GRAMD1B, STXBP5L, CAVIN1, CHRD, GRAMD2A, FRS2, SIPA1L2, CD36, FXYD6, GALNT2, EDIL3, C1QTNF6, C1orf21, MMP16, DTX4, ZNF385B, S1PR3, PAM, PTK2B, ZNF217,
ASRGL1, RBP4, TUBG2, GLDC, CDK18, THPO, FNDC3B, SLC5A8, CLSTN2, AZGP1, BCHE, CELSR2, COL4A6, THY1, NES, SHROOM3, ACTN1, PYGL, SLC4A8, ACTG1, MYO18A, RASL11B, ATP7B, LDLRAD3, DENND5B,
TIMP3, ZNF812P, USP2, LIN7A, PRSS23, TUBB2B, ITGA6, VWA5B2, MYH9, SIRPA, PLCD3, HYOU1, LFNG, SYT12, ABCC5, SOWAHA, A4GALT, MYO1B, VTCN1, TUBA1A, RAB11FIP1, ENDOD1, WNT11, FBXO32, SLC25A29,
WNT7B, PAMR1, FJX1, SEMA3B, SAMD4A, SYNPO, SEPTIN8, NPNT, EPHB2, NEO1, PRCP, SOX9, NABP1, ELAPOR2, IRS1, IVL, DNAJC22, FKBP5, THBS1, NPTXR, CACNG4, L1CAM, SLC7A8, ATP2B1, FSTL1

Down-regulated or lower (250):
AC011043.1, ACOT2, ACOT4, ADD3, AGR2, AGR3, AKNA, ALDH2, ALDH6A1, ALG10B, AMD1, ANXA6, ANXA9, AOPEP, APOD, AR, AREG, ARFIP2, ARHGEF38, ARL5B, BACH1, BARD1, BKGD, BLNK, BLVRA,
BNIPL, C2orf72, C9orf152, CADM1, CCDC117, CCDC85A, CD24, CDC20B, CDC42SE1, CDV3, CERS2, CHML, CLN3, CLU, CMBL, CNN3, CNOT6, CREB3L4, CRYBG1, CXCL12, CYB5A, CYP1B1, DCPH1, DHTKD1, DNAJA4,
DSTN, DTWD2, DUSP4, ECT2, EEF1A1, EHHADH, ELAPOR1, ELOVL2, EPB41L3, ERGIC1, ERI2, ESR1, EXOC2, EXOC5, FAM204A, FAR1, FBP1, FKBP4, FOXA1, FRAT2, FZD4, GASK1A, GATA3, GGCT, GNA13,
GNG11, GNPNAT1, GOLM1, GPR160, GRIK4, GYG2, HFE, HIBADH, HID1, HINT1, HMGB1, HMGCS2, HMGN3, HNRNPF, ID2, IGF1R, IGFBP4, IGFBP5, JAK1, JPH1, KCNK5, KCTD6, KDM1B, KDM7A, KIAA0040,
KIF13A, KIF13B, KLF8, KLHL13, KRT23, KYNU, L3MBTL3, LARGE1, LIPH, LRRC37A16P, LRRK2, LRRN3, LYPLA1, MAPK13, MATN3, MBOAT1, MDM2, MGP, MKX, MLLT11, MPP7, MREG, MRPL42, MT-ND2, MYB,
MYBL1, MYRIP, MZT1, NAALADL2, NCMAP, NIPAL3, NIPAL4, NPEPPS, NR5A2, NRAS, NRCAM, NT5C2, NUPR1, NXPH3, OLFML3, OLR1, OXR1, PANK3, PAPSS2, PBX1, PCNP, PDCD10, PDHB, PDXDC1, PDZD2,
PERP, PFKM, PGR, PLCE1, PLS1, POC1B, PON3, PPM1K, PPP1R2, PPP1R3B, PPTC7, PRDX3, PREX1, PROSER1, PSTPIP2, PTBP3, PTP4A2, PXK, RAB18, RAB27B, RAB29, RAB7A, RABEP1, RB1, RBP7,
RCAN3, REEP5, RERG, RNF144B, SATB1, SELENBP1, SELENOP, SEMA3C, SEMA6A, SERPINA1, SERPINA6, SERPINI1, SERTAD4, SFXN2, SGK3, SGMS2, SH3RF2, SHANK2, SKA2, SLC16A6, SLC20A1, SLC25A24, SLC6A6, SLC9A2, SLFN11,
SLFN5, SMARCA1, SMIM14, SMIM30, SMS, SNAP23, SNAPC3, SORD, SORD2P, SPTSSB, SRARP, SREK1, SRP9, SRSF10, STMND1, STOM, SULF1, SWAP70, TC2N, TCAF1, TFRC, TGFB3, TGFBR1, THRB, TLCD4,
TMEM123, TMEM135, TMEM263, TMEM268, TMEM52B, TMPRSS13, TMT1A, TNIK, TNS4, TOB1, TPMT, TPP1, TPT1, TRIM3, TRIM37, TRPV6, TSPAN13, TTC39B, UFL1, VAV3, WIPI1, XBP1, XG, ZDHHC20, ZFPM2
